Organism: Homo sapiens
Source: Enrichr library LINCS L1000 Chem Pert
Set type: genes differentially expressed after treatment with a drug or compound
Resource: https://clue.io/

Up-regulated or higher (59):
ABL1, ABR, ACTB, ADAM17, ADCY3, ADH5, ADM, AGK, AKR1A1, ARFGEF1, ARHGAP28, ARHGEF15, ASCL1, ATF2, BATF, BIRC2, CA12, CA4, CALU, CAPN1, CAPN10, CBLL1, CCNA2, CCT6A, CDC14B,
CHD5, CHRNG, CLEC16A, CLPX, COL1A1, COMMD4, CRISP1, CRYZ, DENR, DLGAP4, DNMT3L, DSG2, EBP, EI24, FZD9, GPER1, GRM4, GTF2H3, HDAC6, HIGD1B, HK1, KIF5C, MLEC, MRPL12, NAXD,
NNT, NOTCH1, P2RY2, PPFIBP1, SPAG7, STX1A, TAX1BP1, TSKU, VAV3

Down-regulated or lower (29):
ASF1A, DPY19L2P2, COBLL1, PKLR, GFRA2, FAM234B, FLNB, WSB2, EEF1G, RNH1, IGFBP1, IL16, CFLAR, DDX31, NOS3, DPP6, ACKR1, PPP2R5D, CHRNA2, SH3BP5, EED, TNIP1, NR4A2, ARF1, WNT7A,
MACF1, BBLN, GAS7, KNOP1

Gene set: CPC006 HT29 6H-mk-2206-10.0
